Organism: Homo sapiens
Source: Harmonizome dataset CMAP Signatures of Differentially Expressed Genes for Small Molecules
Set type: small molecule perturbation
Association: gene-small molecule associations by differential expression of gene following small molecule perturbation
Measurement: gene expression by microarray

Increased expression (98):
- ABHD3 (abhydrolase domain containing 3, phospholipase)
- AHSA1 (activator of HSP90 ATPase activity 1)
- ANG (angiogenin)
- ANXA1 (annexin A1)
- AP4S1 (adaptor related protein complex 4 subunit sigma 1)
- APP (amyloid beta precursor protein)
- ATP6V0A1 (ATPase H+ transporting V0 subunit a1)
- B9D2 (B9 domain containing 2)
- BAG3 (BAG cochaperone 3)
- BLZF1 (basic leucine zipper nuclear factor 1)
- BST2 (bone marrow stromal cell antigen 2)
- CAP2 (cyclase associated actin cytoskeleton regulatory protein 2)
- CAPN2 (calpain 2)
- CASP1 (caspase 1)
- CCNG2 (cyclin G2)
- CD47 (CD47 molecule)
- CD79A (CD79a molecule)
- CD84 (CD84 molecule)
- CDKN1C (cyclin dependent kinase inhibitor 1C)
- CEP135 (centrosomal protein 135)
- CEP15 (centrosomal protein 15)
- CHORDC1 (cysteine and histidine rich domain containing 1)
- COL4A2 (collagen type IV alpha 2 chain)
- CREBZF (CREB/ATF bZIP transcription factor)
- CRYZ (crystallin zeta)
- CUL7 (cullin 7)
- DBT (dihydrolipoamide branched chain transacylase E2)
- DGKE (diacylglycerol kinase epsilon)
- DGKG (diacylglycerol kinase gamma)
- DNAJA1 (DnaJ heat shock protein family (Hsp40) member A1)
- DNAJB1 (DnaJ heat shock protein family (Hsp40) member B1)
- DNAJB4 (DnaJ heat shock protein family (Hsp40) member B4)
- EED (embryonic ectoderm development)
- ENGASE (endo-beta-N-acetylglucosaminidase)
- ENO2 (enolase 2)
- EPHB2 (EPH receptor B2)
- FAM13A (family with sequence similarity 13 member A)
- FCGR2A (Fc gamma receptor IIa)
- GALC (galactosylceramidase)
- GAST (gastrin)
- GUSBP3 (GUSB pseudogene 3)
- HIBCH (3-hydroxyisobutyryl-CoA hydrolase)
- HLA-F (major histocompatibility complex, class I, F)
- HNRNPD (heterogeneous nuclear ribonucleoprotein D)
- HRH1 (histamine receptor H1)
- HSPA1L (heat shock protein family A (Hsp70) member 1 like)
- HSPA2 (heat shock protein family A (Hsp70) member 2)
- HSPA4L (heat shock protein family A (Hsp70) member 4 like)
- HSPA6 (heat shock protein family A (Hsp70) member 6)
- HSPB1 (heat shock protein family B (small) member 1)
- HSPH1 (heat shock protein family H (Hsp110) member 1)
- IBTK (inhibitor of Bruton tyrosine kinase)
- IDS (iduronate 2-sulfatase)
- IGL (immunoglobulin lambda locus)
- IL10RA (interleukin 10 receptor subunit alpha)
- IL1R1 (interleukin 1 receptor type 1)
- KANSL1L (KAT8 regulatory NSL complex subunit 1 like)
- MBNL2 (muscleblind like splicing regulator 2)
- MBOAT7 (membrane bound acylglycerophosphatidylinositol O-acyltransferase MBOAT7)
- MICB (MHC class I polypeptide-related sequence B)
- MS4A6A (membrane spanning 4-domains A6A)
- MTMR4 (myotubularin related protein 4)
- MTUS1 (microtubule associated scaffold protein 1)
- NPC1 (NPC intracellular cholesterol transporter 1)
- OR10C1 (olfactory receptor family 10 subfamily C member 1)
- P4HA2 (prolyl 4-hydroxylase subunit alpha 2)
- PAPSS2 (3'-phosphoadenosine 5'-phosphosulfate synthase 2)
- PDE4B (phosphodiesterase 4B)
- PDLIM5 (PDZ and LIM domain 5)
- PHACTR1 (phosphatase and actin regulator 1)
- PHTF1 (putative homeodomain transcription factor 1)
- PLEKHF1 (pleckstrin homology and FYVE domain containing 1)
- PMP22 (peripheral myelin protein 22)
- PPID (peptidylprolyl isomerase D)
- PRKACB (protein kinase cAMP-activated catalytic subunit beta)
- PRMT2 (protein arginine methyltransferase 2)
- RASAL2 (RAS protein activator like 2)
- RIT1 (Ras like without CAAX 1)
- SAT1 (spermidine/spermine N1-acetyltransferase 1)
- SCARB2 (scavenger receptor class B member 2)
- SERPINH1 (serpin family H member 1)
- SLC15A2 (solute carrier family 15 member 2)
- SLC5A3 (solute carrier family 5 member 3)
- SPATS2L (spermatogenesis associated serine rich 2 like)
- SRSF5 (serine and arginine rich splicing factor 5)
- ST13 (ST13 Hsp70 interacting protein)
- STAM2 (signal transducing adaptor molecule 2)
- STIP1 (stress induced phosphoprotein 1)
- STON1 (stonin 1)
- TGFBR3 (transforming growth factor beta receptor 3)
- THBS1 (thrombospondin 1)
- TNFSF14 (TNF superfamily member 14)
- UGT2B15 (UDP glucuronosyltransferase family 2 member B15)
- ULBP2 (UL16 binding protein 2)
- VPS9D1 (VPS9 domain containing 1)
- ZBTB38 (zinc finger and BTB domain containing 38)
- ZFHX3 (zinc finger homeobox 3)
- ZSCAN26 (zinc finger and SCAN domain containing 26)

Decreased expression (95):
A2M, APOC4, ATP13A2, AXIN1, B4GALT2, BAMBI, BANK1, BATF3, BCAS3, C19orf73, C21orf91, CCDC106, CCDC86, CCL27, CD160, CD34, CGA, CHAC1, CLCN2, CYP2R1, CYP39A1, CYP7B1, DDN, DDX54, DHRS11,
DOCK5, DRC8, DSCAM, E2F1, EEF2KMT, EXO5, FAM86B1, FBXL6, FKBP5, FMOD, FOSB, FSTL3, GAREM1, GNG4, GPR19, GTF3C5, GUCA2A, H3C8, HOXB9, IL2, IL7, KCNS1, KLF3, KRT8P12, LPAR3,
LZTR1, MIR22HG, MOGS, MTARC1, MYC, NNAT, OCLN, OPA3, PCK1, PDE8B, PDZD7, PLA2G1B, POU5F1B, PPP1R1A, PRDM12, PREX2, PRF1, PRR7, PUS1, REPS2, SEMA3G, SLC1A5, SLC22A5, SLC25A10, SULT1B1,
TAF4B, TEDC2, TERT, TFAP4, TNFRSF12A, TNFRSF8, TRAF1, TRANK1, TSC22D4, TWNK, UNC13A, UNC93B1, UPK3A, USP32, VN1R1, WDR25, ZNF696, ZNF76, ZNF81, ZNHIT2

Gene list: monorden-2679
